ZNF395 KD HUMAN GSE49613 CREEDSID GENE 813 DOWN
Homo sapiens, ChEA3 benchmark signatures

Content: genes that go down after a single transcription factor is knocked out, knocked down or overexpressed (GEO study)

Genes (291):
ABCE1, ACTB, ACTN1, ADCY3, ADSL, AHCY, ALKBH5, ANP32B, APEX1, ATP5F1B, AURKA, AURKB, AXL, BCAR3, BCKDK, BCYRN1, BOD1, BOP1, BRIX1, BUB3, BYSL, C1QBP, CALM3, CAV1, CAVIN1,
CCDC6, CCDC86, CCN2, CCNA2, CCNB1, CCNB2, CCND1, CCNF, CCNI, CCT7, CDC20, CDC45, CDCA4, CDCA5, CDCA8, CDK1, CDK4, CENPF, CEP55, CKS1B, CKS2, CMSS1, CNN3, COMMD7, COX8A,
CSE1L, CTPS1, CYB5B, DBNDD2, DCBLD2, DCTPP1, DDX18, DDX21, DDX39A, DEK, DKC1, DLGAP5, DNAJA1, DNAJC9, DNMT1, E2F3, EBNA1BP2, EEF1G, EEF2, EIF3B, EIF3D, EIF3L, EIF4A3, EIF4G2, ENOPH1,
EXT1, F2R, FANCG, FASN, FBL, FEN1, FH, FJX1, FOS, GAR1, GATAD2A, GEMIN4, GINS2, GLO1, GLRX5, GLUD1, GMFB, GSTP1, GTPBP4, H1-0, H4C3, HADH, HCFC1, HLA-H, HMGB2,
HMGN1, HMGN2, HMGN4, HNRNPA0, HNRNPA1P10, HNRNPA1P33, HNRNPAB, HNRNPD, HNRNPH1, HNRNPM, HNRNPR, HPRT1, HSP90AA1, HSP90AB1, HSPA8, HSPA9, HSPH1, ILF2, IMPDH2, IRAK1, KIF20A, KIF20B, KIFC1, KLF2, KPNB1,
LDHB, LMNB2, LSM2, LYAR, MARCKS, MARS1, MCM3, MCM6, METAP1, MT1A, MT1E, MT2A, MTCH1, MYH9, MYOF, NAP1L1, NAT10, NFKB1, NIP7, NOL11, NOL6, NOP56, NR2C2AP, NSMCE4A, NUCKS1,
NUCLEOLIN, NUP107, NUP37, NUP88, NUSAP1, OSBPL10, PABPC1, PABPC4, PAICS, PARP1, PFAS, PHB1, PLK4, PPP1CC, PRC1, PRDX3, PSMG1, PTBP1, PTGES3, PTMA, PTPN11, PTTG1, PTTG3P, PUM3, QARS,
RAC1, RACK1, RAMP2-AS1, RAN, RANBP1, RANGAP1, RBM14, RBM22, REEP5, RHOA, RIC8A, RPA1, RPA2, RPL10A, RPL13A, RPL13AP3, RPL13AP5, RPL14, RPL15, RPL17, RPL18, RPL18A, RPL27, RPL3, RPL30,
RPL32, RPL35, RPL36, RPL38, RPL39, RPL4, RPL5, RPL7, RPL7L1, RPL8, RPS12, RPS14, RPS15A, RPS17, RPS18, RPS2, RPS3, RPS3A, RPS4X, RPS5, RPS6, RPS9, RPSA, RPSAP9, RRM1,
RSL24D1, RUSC1, SACK1D, SAE1, SCAP, SEPHS1, SERPINE2, SH2B3, SHMT2, SLC25A39, SLC25A5, SLC35B1, SLC37A4, SLC7A1, SLC7A5, SNHG1, SNRPB, SNRPF, SNRPG, SRM, SRRT, SRSF1, SRSF2, SRSF4, SRSF6,
STOML2, SUMO2, SUPT16H, SUZ12, TAX1BP3, TFAM, TFDP1, THAP12, THBS1, TK1, TMEM123, TMEM97, TNFRSF21, TNPO2, TOMM40, TOP2A, TPI1, TPX2, TRA2B, TRAM2, TRMT5, TUBA1B, TUBA1C, TUBB, TUBB4B,
TXNIP, TYMS, UBA52, UBE2C, UBE2M, UBE2T, UBP1, UHRF1, UNG, VMA21, WDR54, XPO1, XRCC6, XTBD1, ZNF185, ZNF22
